Organism: Homo sapiens
Source: Harmonizome dataset CM4AI KOLF21J CRISPRi Gene Perturbation Atlas
Set type: gene perturbation
Association: gene-gene perturbation associations by differential expression of gene A following perturbation of gene B
Measurement: gene expression by RNA-seq

Increased expression (242):
MR1, C1orf87, APLN, IRF8, CNTNAP4, SCN10A, FAM186A, REP15, ANXA13, NFAM1, TICAM1, ABTB1, LECT2, DCDC2B, SYTL5, OLFM4, PRSS50, RUMY3, FAM151A, GJA5, PCDHAC2, ALKAL1, KLHL10, NIBAN3, TMEM176A,
ADAMTSL2, CD1D, IGFL3, KCNJ5, HCRTR1, ADGRG4, SSTR1, GJB1, SERPINE3, TMEM191C, TM4SF20, MRPL53, OR10A2, ADAM29, MOGAT3, CRIP1, NAA11, OXT, ADH6, LGALS4, LGALS9, MYO1G, CPLX1, HLA-DPA1, ASGR2,
RGPD1, LRRC10B, TDRD9, MFAP5, FLI1, MID2, VAMP4, KCNRG, TRIM72, ARHGEF15, BRINP3, SFTPB, PTGER4, GNAT3, HMX3, ZC3H11C, OR2T8, FMO3, RSPH4A, APOBEC3A, TMPRSS6, WDR64, SYT15, MROH5, COXFA4L3,
NPIPB8, GPX6, YIPF7, EPCIP, SPEGNB, CIMAP1D, H4C12, H4C14, CFAP107, RTL5, LORICRIN, IRAG2, PTH1R, GDF7, LRRC72, PTPRB, KLHL30, COX7A1, IZUMO1, LOC390937, TMPRSS11F, TXLNB, CARD16, FGD2, ROBO4,
DMP1, CLDN9, TIMD4, RBM44, CLDN22, S100G, CDKN2A, RASAL3, SLC9A2, SH3TC2, CD79A, WNT11, KNG1, LY6G6D, KCNK7, ZNF132, ZIM2, CLIC5, IGFBP7, CCDC170, CNTF, TMEM31, NPPA, CTSS, MOS,
STAB2, NGB, PSG9, SSUH2, CABP7, TFAP2A, CISH, EDN3, GDPD4, LCNL1, POLR3E, LENEP, TRIM55, COX6A2, KLK6, VWA3B, HRCT1, PLA1A, TTC16, ADAM8, CLDN34, PTHLH, S100A14, ETNPPL, ANKRD63,
FGR, RNASE11, LY96, KLK15, NR2E1, TMPRSS13, NEUROD1, GPRC6A, C16orf54, CASQ1, WFDC13, RNASE6, NPR3, CXorf58, NPM2, ST8SIA4, NRSN1, CPN2, TPH1, AMDHD1, CNGB1, VWC2L, MSLN, ATP6V0D2, DNAJB13,
TMEM184A, ITPKA, CAPSL, EVPL, TDO2, LHX6, FGF4, MSMP, KCNA2, NMUR1, GOLIM4, MPV17L2, MNT, RBM34, GGTA1, LRIG2, PKN3, SBF1, PTAFR, SLF2, MIOS, VPS26B, ICAM3, SPTBN2, FAM81A,
EFCAB5, PHKA1, ATP6V1C2, TFR2, PCGF6, TFEB, PCDHA10, LMLN, TMCC1, NFIX, CORIN, DDX56, ZNF174, KIAA0930, CDH4, RAB27B, ACRBP, HNF1B, GPRIN2, LYPLA2, FANCI, NKIRAS1, NCKAP5, PPP1R3B, NDC1,
VRK2, SMIM14, SEC23B, GCH1, MRPL43, SZT2, HSPB1, ZNF628, ZW10, PATJ, CCDC112, EEA1, GRB14, ZRANB3, R3HDM1, KAT5, CCDC47

Decreased expression (111):
- RIPOR1 (RHO family interacting cell polarization regulator 1)
- JAKMIP3 (Janus kinase and microtubule interacting protein 3)
- GPRASP1 (G protein-coupled receptor associated sorting protein 1)
- NCCRP1 (NCCRP1, F-box associated domain containing)
- FSD2 (fibronectin type III and SPRY domain containing 2)
- IL6ST-DT (IL6ST divergent transcript)
- CRYGB (crystallin gamma B)
- GPR34 (G protein-coupled receptor 34)
- ZNF763 (zinc finger protein 763)
- BCCIP (BRCA2 and CDKN1A interacting protein)
- ASB9 (ankyrin repeat and SOCS box containing 9)
- CYP26A1 (cytochrome P450 family 26 subfamily A member 1)
- SLC8A2 (solute carrier family 8 member A2)
- ATG4A (autophagy related 4A cysteine peptidase)
- RASD2 (RASD family member 2)
- CHRNB4 (cholinergic receptor nicotinic beta 4 subunit)
- PMP22 (peripheral myelin protein 22)
- CD226 (CD226 molecule)
- CD37 (CD37 molecule)
- TVP23A (trans-golgi network vesicle protein 23 homolog A)
- PRSS22 (serine protease 22)
- NPIPA2 (nuclear pore complex interacting protein family member A2)
- TNC (tenascin C)
- PLAC8 (placenta associated 8)
- SVOP (SV2 related protein)
- EPHA10 (EPH receptor A10)
- GFRA3 (GDNF family receptor alpha 3)
- HSD11B1 (hydroxysteroid 11-beta dehydrogenase 1)
- EGFL6 (EGF like domain multiple 6)
- TEKTIP1 (tektin bundle interacting protein 1)
- AOC2 (amine oxidase copper containing 2)
- H4C2 (H4 clustered histone 2)
- LRRTM1 (leucine rich repeat transmembrane neuronal 1)
- ILDR2 (immunoglobulin like domain containing receptor 2)
- DDX43 (DEAD-box helicase 43)
- BCO1 (beta-carotene oxygenase 1)
- LMOD2 (leiomodin 2)
- C7orf78 (chromosome 7 open reading frame 78)
- SMKR1 (small lysine rich protein 1)
- ZNF324B (zinc finger protein 324B)
- YAF2 (YY1 associated factor 2)
- TFAP2E (transcription factor AP-2 epsilon)
- NFIC (nuclear factor I C)
- SARAF (store-operated calcium entry associated regulatory factor)
- XRN1 (5'-3' exoribonuclease 1)
- PDK2 (pyruvate dehydrogenase kinase 2)
- MKLN1 (muskelin 1)
- RNF4 (ring finger protein 4)
- LTBP1 (latent transforming growth factor beta binding protein 1)
- PSMD3 (proteasome 26S subunit, non-ATPase 3)
- RAP2A (RAP2A, member of RAS oncogene family)
- KRT10 (keratin 10)
- BTBD1 (BTB domain containing 1)
- ZSWIM8 (zinc finger SWIM-type containing 8)
- GPR18 (G protein-coupled receptor 18)
- FSTL5 (follistatin like 5)
- UPP2 (uridine phosphorylase 2)
- H2AC21 (H2A clustered histone 21)
- RPS6KC1 (ribosomal protein S6 kinase C1)
- TMEM130 (transmembrane protein 130)
- SLC7A3 (solute carrier family 7 member 3)
- PSMG4 (proteasome assembly chaperone 4)
- ABCA1 (ATP binding cassette subfamily A member 1)
- GORAB (golgin, RAB6 interacting)
- ANAPC4 (anaphase promoting complex subunit 4)
- PKM (pyruvate kinase M1/2)
- BET1 (Bet1 golgi vesicular membrane trafficking protein)
- MTX1 (metaxin 1)
- LIPE (lipase E, hormone sensitive type)
- NDUFA11 (NADH:ubiquinone oxidoreductase subunit A11)
- MYO3A (myosin IIIA)
- SLC25A4 (solute carrier family 25 member 4)
- CYB5R4 (cytochrome b5 reductase 4)
- KLHL20 (kelch like family member 20)
- METTL13 (methyltransferase 13, eEF1A N-terminus and K55)
- ZIC5 (Zic family zinc finger 5)
- NUDT5 (nudix hydrolase 5)
- TASP1 (taspase 1)
- HAUS3 (HAUS augmin like complex subunit 3)
- MDH1B (malate dehydrogenase 1B)
- TGFB3 (transforming growth factor beta 3)
- SMTNL2 (smoothelin like 2)
- MAL2 (mal, T cell differentiation protein 2)
- UBXN2B (UBX domain protein 2B)
- TCHP (trichoplein keratin filament binding)
- MYOZ1 (myozenin 1)
- NALCN (sodium leak channel, non-selective)
- CAMK1 (calcium/calmodulin dependent protein kinase I)
- MYCBPAP (MYCBP associated protein)
- TPD52L1 (TPD52 like 1)
- FGFR4 (fibroblast growth factor receptor 4)
- TRIM24 (tripartite motif containing 24)
- NYNRIN (NYN domain and retroviral integrase containing)
- SIRT2 (sirtuin 2)
- ARHGAP6 (Rho GTPase activating protein 6)
- LRRC8A (leucine rich repeat containing 8 VRAC subunit A)
- NDUFAF8 (NADH:ubiquinone oxidoreductase complex assembly factor 8)
- DIAPH2 (diaphanous related formin 2)
- SLC34A2 (solute carrier family 34 member 2)
- ZNF343 (zinc finger protein 343)
- PANK4 (pantothenate kinase 4 (inactive))
- KLK8 (kallikrein related peptidase 8)
- IFNGR2 (interferon gamma receptor 2)
- MSL3 (MSL complex subunit 3)
- LDAF1 (lipid droplet assembly factor 1)
- THSD4 (thrombospondin type 1 domain containing 4)
- SSX2IP (SSX family member 2 interacting protein)
- HIC2 (HIC ZBTB transcriptional repressor 2)
- TMEFF1 (transmembrane protein with EGF like and two follistatin like domains 1)
- SEC11A (SEC11 homolog A, signal peptidase complex subunit)
- LIG4 (DNA ligase 4)

Gene set: SSBP4
single stranded DNA binding protein 4.  (NCBI Entrez Gene Database, 170463)
